Gene set: GNAI3
Species: Homo sapiens
Database: Harmonizome dataset LINCS L1000 CMAP CRISPR Knockout Consensus Signatures
Description: guanine nucleotide binding protein (G protein), alpha inhibiting activity polypeptide 3. Guanine nucleotide-binding proteins (G proteins) are involved as modulators or transducers in various transmembrane signaling pathways. G proteins are composed of 3 units: alpha, beta and gamma. This gene encodes an alpha subunit and belongs to the G-alpha family. Mutation in this gene, resulting in a gly40-to-arg substitution, is associated with auriculocondylar syndrome, and shown to affect downstream targets in the G protein-coupled endothelin receptor pathway. [provided by RefSeq, Jun 2012] (NCBI Entrez Gene Database, 2773)
Link: https://ncbi.nlm.nih.gov/gene/2773
Set type: gene perturbation
Association: gene-gene associations by differential expression of gene A following perturbation of gene B
Measurement: gene expression by L1000 assay

Increased expression (250):
CHI3L1, CD9, GABRE, ELANE, CA2, DNAJA3, E2F2, SPINK1, LSM5, AZU1, PCNA, PPP1R3C, PHLDA1, FGG, GSTP1, MS4A3, NIBAN1, MSLN, PTPRE, HLA-B, CRISP3, HEATR1, CRYBG1, TCN1, ANXA3,
KRT15, KLK11, KRT13, PRTN3, YTHDF1, LYPD1, PXDN, AKR1C2, STATH, MID1IP1, PSCA, PRKCA, CTSG, PLAAT4, ABCC1, SOX11, DEFB1, TGIF1, DHRS2, ACSL1, PKD2, TESC, AKR1C1, CLDN10, MET,
ELOB, IGLL1, CFB, PLBD1, VPREB1, CYP1B1, S100A8, S100A12, GOLM1, KRT14, SERPINB3, BCAP31, ORC1, SPRR3, TNFRSF10B, DNMBP, DIPK1A, PTPN13, HP, ACAD8, ODAM, SCAND1, OGT, H1-0, RNASE3,
TLE4, MUC5AC, ME3, ANPEP, CITED2, CPNE1, WNT5A, LY6E, MT2A, ANXA10, FZD2, IGFBP6, SMC1A, PDE10A, TMEM243, PITX1, ADGRL2, PCCB, TM4SF1, PRDX1, UBA6, MN1, KRT17, EPHA2, MT1X,
GRN, SLPI, UBA1, ARG2, HYOU1, CYP4B1, ITGA6, JAG1, SLC6A14, CRP, GSPT1, RREB1, CSF3R, GTF3A, CHSY1, PTBP1, ABCC4, GAREM1, OSMR, CEACAM8, STK39, PDGFC, RHBDF1, SPTBN1, TMPRSS11D,
EEF1AKMT3, POLR2I, TMEM131L, ZMIZ1, RBMS1, DEFA4, CTSE, MUC5B, AKR1C3, ZBTB16, PPL, KDM3B, ARHGAP32, TIMP1, DUOX2, FMO3, FABP4, SMAD3, ALCAM, FZD4, GPD1L, F3, PPARG, BICC1, HBD,
JADE1, HNRNPU, ACVR1B, FLNA, CCP110, GPATCH8, AQP3, UBE2I, ALOX5, DRAM1, HLA-F, LRIG1, RASAL1, FGA, IFIT3, APOL1, SFTPB, PKM, CDS2, FOXO1, MGRN1, BCL3, SOAT1, INSR, CAPG,
PRSS21, MZT2A, OSBPL2, TLN2, KCTD14, G3BP1, CFTR, XPO7, FBXO21, GNAS, SIRT3, GNE, ADM, SPR, GLUL, RNASE2, ANXA11, NSDHL, MPO, NMB, GID8, ALB, LRRC2, ADNP, IFITM2,
SPOCK1, MAP3K7CL, PNMA2, ARMCX2, COX8A, CFD, ADAM10, CHPT1, BMAL2, CSTA, NETO2, CD151, TFF3, CLIP3, CST4, SAA4, GPI, TFF2, PIAS1, INHBE, RAB5IF, CSNK2A1, ZNF804A, WWC1, HACD2,
JRKL, STIP1, SUPV3L1, PGD, PLAAT3, CANX, SLC7A11, TNFRSF21, NCOA6, PRKCI, ITGA3, NINJ1, PKD1P1, PPP4R1, RBM41, POLR3E, GTF3C1, CTNNAL1, SIRPA, SNTB1, SNRPD2, NPIPA1, WFDC2, FADS3, ALOX15

Decreased expression (250):
MAP7, GPM6B, TSPAN13, CXCL13, GUCY1A1, PLXNC1, CCL19, CTSK, TPD52, STK10, CCNB1, ATG3, DNAJC12, NEDD9, INSM1, CPVL, BLTP2, IRF8, HEY1, HPRT1, SPON1, DACH1, LGALS2, IL13RA2, LRRN3,
TMEM176A, PDLIM3, CLDN3, TMEM176B, SNAI2, FST, LPXN, PTGDS, SLC26A2, RGS10, DNASE1L3, CHGB, SERPINF1, CYTIP, CD48, SHTN1, CXCL14, SCG5, LUM, SRPX, COL4A5, AOC1, EPB41L3, SPARCL1, EPCAM,
CDC42, GLIPR1, PALLD, ESRP1, EVI2A, CDH1, DCN, MARCKS, KLF10, FRZB, TDP2, MTA1, NEBL, CTSZ, CD83, MFAP2, BEX4, LGALS1, SCGB2A2, FAM30A, LTB, CHGA, ACSF2, PRKACB, CEL,
CD52, PRAME, S100A7, FGL2, RBM3, SERPINB6, ITGA4, DSP, DERA, MCOLN1, DEGS1, RCAN2, SAMSN1, CALB1, IRF6, PRKAR2B, MYCL, RNASE6, LY86, LPAR1, FBLN5, NVL, PCSK1, HCLS1, PLEKHF2,
CLCA1, PEG3, NEFH, SCGB1D2, GJA1, CCR7, IGF1, TRAF4, GCH1, PPP2R5C, MLPH, RAD23B, ASRGL1, SERPINI1, ADAMDEC1, RAB25, FABP1, AGR2, EAF2, C1orf115, BPHL, EFHD1, LRRC15, AMIGO2, SIDT1,
ATP6V1B2, MAP2K6, AKR7A2, TNC, ZIC1, PKIG, TRIM14, C2CD5, RNF167, TCIM, PIP5K1B, QDPR, ACP5, COL15A1, OSR2, LCK, CASP1, MS4A1, TIMM9, HDAC9, CD320, HSPA2, SFRP4, GREM1, ANK2,
MS4A6A, SRC, P4HA1, ANXA6, CD2, SEL1L3, PPP1R2, DLK1, RPS6KA5, CAMK2N1, AKR7A3, MREG, CLDN4, CDKN3, TSPAN12, GPA33, AKAP7, PDGFRA, VCAM1, SLC26A3, CEP15, POSTN, CRYL1, ID4, ARHGAP15,
COG2, CD300A, KLRK1, CADM1, MSX1, TBX3, CD8A, HLA-DMB, ZG16, WFDC1, CD36, COMMD8, NBL1, SLC15A2, RNF144A, DDX39A, FAM107A, NAT1, GUCA2A, MYO1D, GPR18, GEM, SLAMF7, RAB32, MAP3K5,
PDLIM2, TIMP3, GZMA, PBK, ESR1, PDZRN3, SPARC, UGT2B17, ADH1B, LTBP1, SSX1, BIRC3, NRCAM, TDO2, CNPY3, CXCL12, FAM131A, AHR, DUSP5, INHBA, ATP8A1, WSB1, ECI2, SLC39A8, GIMAP6,
CX3CR1, IL7R, SERPINB9, HEPH, SCGB2A1, CCR5, EIF4E2, MMP11, PAGE4, SLC5A6, PIP4K2A, CARTPT, REEP1, ACTR3, SEPTIN11, C1QTNF3, HTRA1, LXN, HMGN4, BCL2A1, ARHGAP45, MLF1, TMEM204, LMCD1, KLF6
